Organism: Homo sapiens
Source: Harmonizome dataset NIBR DRUG-seq U2OS MoA Box Gene Expression Profiles
Set type: drug perturbation
Association: gene-drug perturbation associations by differential expression of gene following drug perturbation
Measurement: gene expression by RNA-seq

Increased expression (213):
MT2A, NONO, ITM2C, MT1E, ATP6V0B, NNMT, CD63, RPS2, NME1, IL18, TXNRD2, S100A6, AVPI1, RPL19, VGF, BEX2, TOMM5, THOC5, ZNF593, CYSTM1, CCT7, MRPL41, PFDN2, MRPL37, TIMM44,
TMEM147, KIFC3, INSL4, UPP1, GRINA, FAU, CDPF1, DEFB103B, FTL, CCDC85B, RPS25, GDF15, COPRS, EBNA1BP2, ZNF622, NOP10, SH3D19, ABHD14B, CSTB, DAD1, HMOX1, SRMS, FTH1, HS1BP3, SLC39A1,
SH2D5, MRPL36, DMAC1, XAGE1A, SNU13, C11orf24, DMKN, SERF2, HTR3A, BAX, LARP6, CNPY2, PSMB3, SERP1, GLRX, LARP1, DUSP3, IFRD2, SP140, TXNL4B, PIGH, GPATCH4, CTSC, TXNDC17, LRRC75A,
SNRPD2, DUSP12, GADD45A, RPS19BP1, EMILIN2, RTRAF, OCIAD2, RANGRF, GAPDH, GPNMB, DDIT3, RAB32, BID, RBFOX2, IL24, CHCHD1, MTLN, EIF1, CSAG3, ARC, LRRC37B, AURKAIP1, SLC6A8, TIMM17A, NOP16,
SQSTM1, MYL12A, SDC4, DPP7, TMSB10, DCDC2C, EGFL7, SIGMAR1, NME2, AATF, ATF4, GPX4, NDUFAF8, POMZP3, TXNL4A, MT1X, ANO2, IL6R, NPM3, SLAMF7, MZT2A, SSR3, RPS9, SLC25A19, NANS,
NUPR1, SLC52A2, FDFT1, BLVRB, MORF4L2, IRAK1, YWHAB, ARHGAP22, MAP1LC3B, VAT1, RNF181, TARDBP, RASL10B, TRMT112, AUP1, ETV4, SPG21, RAB29, MAP2K3, ESRRA, ATP5IF1, ALG3, PEA15, LAMA1, GNPDA1,
B4GALT2, POLR2G, RPSA, CSRP1, CBX6, MAPKAPK3, TOX4, PSMG4, ATP5ME, KRTAP2-3, REXO2, AP5Z1, TRMU, MRPL11, PAGE2B, AMDHD2, KRT34, EMC4, FDPS, RELL2, APRT, ASB1, PSMA7, COTL1, CLIC1,
DNPEP, MZT2B, COX7C, FDX2, WIPF2, SPNS1, MYL12B, DDTL, XAGE5, NOL7, PPP1R14B, TACR1, AIG1, CITED2, VSTM1, MPLKIP, CDK4, RSL1D1, UCK2, CAPN15, AKR1A1, BDNF, CCL3, ELOA, GRHPR,
NCBP2AS2, SLC25A21, MSANTD3, YIF1A, LCE1B, TMEM150A, HKDC1, CC2D2A, HPCAL1, GADD45GIP1, HOXB6, METTL3, NAT14

Decreased expression (248):
MFAP2, PMEPA1, CLPTM1L, TPM1, RRM2, IDH2, KRT17, CXCL14, RBM3, RPS28, PHGDH, SERPINH1, RBP1, TUBB, RPS3, MXD3, FOXS1, RPLP0, PTRHD1, STMN1, RPL18, C12orf57, UBB, CDCA3, MAGED1,
GSN, KIF20A, APOBEC3B, POTEF, TMSB4X, SERPINE1, HNRNPD, PDLIM7, NES, TK1, WNT11, RPL34, JPT1, TOP2A, CENPM, COL1A1, SNRPA, ID1, LOXL4, PDLIM4, EDN2, CRIP2, ANXA8L1, CALM2, IGFBP5,
HAPLN1, PDXK, S100A2, CENPF, SDF2L1, RPS15A, RPL28, TROAP, BIRC5, NCAPD2, MCM3, RPS29, PHF19, PCBP2, MARCKSL1, ARL2, HDLBP, UBL4A, CLU, CALR, C1orf53, FBL, UBE2C, GAMT, FSCN1,
TGFBI, RPN1, KRT75, TFDP1, KRT81, TNNI3, SLC12A7, SYNPO, CALM3, LOC102724023, GLS2, MCM6, RABAC1, TRIM28, TINAGL1, MN1, CCDC167, MKI67, MYH9, AP2A1, LMCD1, RPL13A, CD70, TUBB4B, CSDE1,
DCTN3, ARHGEF40, PIF1, RPL27A, CCNB2, MAB21L4, GSTZ1, PMM1, PPP2R1A, PNKP, PPM1G, ANXA2, C1orf198, ACTG1, WNT5B, SELENOM, SUN2, TRIM16, IMPA2, APLP1, TPX2, FOXP1, MELK, SMIM29, KRT14,
BIRC7, C19orf53, TUBA3C, ENC1, CSE1L, LRIG1, AURKA, SIVA1, CDCA8, PLCXD1, ROGDI, SCARA3, ADGRG1, NUCKS1, POMT1, KRT8, OLFML3, FBXO2, ANAPC11, KXD1, CRABP2, HBP1, TP53I3, RPS4X, RPL15,
KRT10, MCM7, PCLAF, VKORC1, MAGED4B, VPS28, C1QTNF12, PPP4C, COL16A1, LSM7, PDZD2, ADRM1, PLK1, SYTL1, SCX, DNAJB1, NAP1L1, AP2M1, RPL12, NDUFA9, MCM5, TUBA4A, NAA38, UACA, NDUFA11,
CCN2, VCP, FAM110A, L1CAM, RARRES2, LAMA5, SAMD11, CDC20, CDK16, SOX4, TUBA1B, MAGED2, CNPY4, FGF21, GSTM4, NPLOC4, LUC7L, CNN2, UBA1, MRPL30, DYSF, ASXL1, ALDH3B1, HR, UCP2,
BMP4, PSRC1, CALB2, RUSC1, SPAG5, LGALS1, RPS16, MYL9, TAF7, FSTL1, SERPINB6, MYL6, RPL27, ANP32B, KCNJ3, EIF4G2, HDGF, METAP2, PDK2, VPS51, PODNL1, PLXNB2, NAP1L4, KIF18B, TAF6,
ARL4C, PLEKHG3, NXN, RPL36, TACC3, PEF1, USP5, NDUFB9, SH3BP5, TCF25, IER3, THOC6, VPS72, ZNRD2, TCEA2, CHD4, C6orf62, DNMT1, BUB1B, POLR2I, CLIC3, FZD2, RPL18A

Gene list: CB-88-LG34_10uM
Dose=10uM, Bix-01294, EHMT1/2;DNA Methyltransferase (DNMT) Inhibitors;Histone-lysine N-methyltransferase, H3 lysine-9 specific 3 (EHMT2.  G9a) Inhibitors targeting EHMT2, EHMT1 (Novartis, 25150857)
Link: https://pubchem.ncbi.nlm.nih.gov/compound/25150857
